Organism: Homo sapiens
Source: Harmonizome dataset LINCS L1000 CMAP CRISPR Knockout Consensus Signatures
Set type: gene perturbation
Association: gene-gene associations by differential expression of gene A following perturbation of gene B
Measurement: gene expression by L1000 assay

Increased expression (249):
DEGS1 MMP1 IPO13 APOD TXLNA SPON2 LY6E RRAGA NVL TIMM22 FASN CTSD TSPAN4 IFI6 AKR7A2 AQP3 CYP1B1 IGFBP1 ABCA2 RAPSN CXCL14 MMP7 NNMT TPSAB1 FADS1
LMNA FXYD2 KIAA0930 VCAM1 KRT14 THBS1 WT1 SLC3A1 AGRN PTGS2 MMP9 SLC4A2 SKIC2 PTP4A2 BGN EML3 TMEM158 SCGB2A2 ZBTB20 HTRA1 VEGFA NOTCH2NLA HOXC10 GUSB EMP3
MOK GAS1 AEBP1 PECR COMP FTH1 PLCB3 PHLDA2 NOTCH1 SIDT2 SLC20A1 WWP2 GLDC RPS4Y1 CCNF LTBP2 ABCC4 PLXNB2 HMG20B PLAAT3 DDAH1 RANGAP1 DGKZ PMP22 CTSK
MCOLN1 MBL2 CP GMPR PLIN2 REX1BD RCL1 KCNS3 PIP LDOC1 BCL2L1 TMEM63A SDC1 ABHD2 TTC38 EHD2 SAFB2 ZNF329 GRWD1 NOTCH2 ATP6V0A1 SLC29A1 AMIGO2 ZNF580 DHCR24
CLGN RANBP6 HMGB3 TM7SF2 FST CUTA NID2 PRKAR2B CD320 PIEZO1 INTS1 PTK2B C6 ENPP1 TRIB2 SLCO4C1 JAG2 CIDEA CD9 HMGCS1 ZNF217 BAMBI BICC1 APMAP FBXW12
FKBP9 HOXC6 DKFZP586I1420 CROCCP2 CTBP2 RNPS1 P4HTM MLPH AHNAK2 DPYSL2 ELOVL5 SFXN3 CSRP1 PLAT FAAP100 CDC42EP3 UROD VARS1 BCHE P4HA1 CHI3L1 SFN MFHAS1 KEAP1 RNF144A
SDC3 NUP210 CENPT DYNLL1 PLEC ACSL1 ARHGAP22 SIKE1 IGFBP3 ZWINT ALDH8A1 RXRA SERPINE2 PHGDH PRG2 SFRP4 ELN STEAP3 THBS2 AKR7A3 NUDCD3 CXCL3 GRAMD4 KANK1 SEMA4C
CCL19 RAMP1 RAI14 ZNF264 TNFAIP6 PRODH TFPI2 CDKN2C TSPO PDGFRL SLC2A6 PLD3 PLA2G7 MYBL1 CPSF4 TRIM8 STK25 RNASE1 PRRC2A KCND3 PDGFA DSP LAMP5 BCAT2 TGFB1I1
AGTR1 CENPB NUTF2 FEN1 DPM3 GPNMB DPEP1 TWIST1 ZNF160 PKM MT1X ADCY1 RPIA TBC1D4 ISYNA1 SCGB1D2 MICALL2 INHBA POLD2 ACAN PRUNE2 BASP1 MACROD1 ZSCAN18 PRKCSH
DIPK1A RNF19B PDGFRB IER5 SCAND1 FJX1 NPY1R PNPLA6 ATP8B1 NCDN FLNC ATG2A WDR13 GGA1 SLC37A4 CHD1L RTN1 SNCA CD7 THOC6 TMEM164 DCT ICAM2 QSOX1

Decreased expression (250):
ANXA3, PAK1, RGCC, GPC3, CA2, SLC2A5, IL6ST, TGFBR2, FHL1, CSRP3, HACD3, MSX1, SPRR3, ARHGEF3, AKR1B10, GNAS, MAL, S100P, TNNC1, ME2, ID3, GPM6B, KIF5C, DHRS2, ABLIM1,
CPE, SMARCA1, DAZAP2, ASAP1, MECOM, HSPD1, SERPINB8, TACSTD2, EXOC5, SRSF1, EDN3, CANX, KRT13, TMEM100, SST, CLDND1, CCNG1, FABP7, GSTP1, ATG5, COMMD10, ANXA1, TSPAN6, ID1, FOXG1,
HBB, TMOD3, WASHC4, EIF5, CD53, TPD52L1, SELENOT, NCOA4, MRPS28, CLCA4, MPO, YIPF5, GASK1B, KPNA4, ARL1, ADPRM, PDE4B, MRPL18, RHOA, ITGA6, ARMCX2, FOXF1, PRKCH, NPM1, ITPR1,
ID2, PEA15, ACTB, BTG3, PITX1, CCK, LRRN3, TMEM230, IL1R2, DLST, TRIM22, CNTN1, DHRS3, MARCHF7, TMEM243, CDS1, PALLD, RASSF2, POLR2K, ENPP2, CALCRL, RAB1A, EIF4G1, TPM4, TIGAR,
TRAM1, SNAP25, STMN2, REEP5, MPZL2, TSPAN8, HSPA4, STXBP6, DEFB1, RPP38, CAPRIN1, ELL2, NMD3, FGF13, BMAL2, CCL14, S100A10, UBE2H, DCTN4, RBMS1, CD93, AKAP8, SCNN1A, CTTN, HLA-DPA1,
SH3YL1, BAALC, APEX1, CEACAM1, CDC42, WIF1, MOCS2, GALNT12, RNF14, CD99, CAVIN2, ATP5F1C, ISG20, CAV2, MFAP4, IFI16, MED6, ESRP1, LY96, LMO2, ZMYND11, B3GNT2, PMAIP1, SIRT3, CADM1,
UQCRC2, TMPRSS4, ERGIC2, CD55, GNA13, TCEAL2, SCARB2, NDUFS4, TARBP1, YWHAZ, FZD6, SERPINB1, CD40, MYO5C, MYO1C, HHEX, NCK1, HSPE1, GDE1, RAB4A, SLC2A10, MGP, GATM, PDP1, ATP6V1C1,
CHMP2B, CLNS1A, AZIN1, GDI2, SERPINB9, ATAD2, F2RL1, SCAMP1, FOLR1, PLCB1, GAB2, RPS26, B2M, F13A1, SPINK1, MAGED2, MDFIC, CNOT4, ANO1, CLIP1, STX7, EIF2S3, SLC16A1, NUDT9, AGPS,
GHITM, FGD6, PIGP, ENTPD1, SET, NRN1, DCPH1, CREM, IFNGR1, HSP90B1, EMP1, ARL14, PRNP, CDKN1A, PHF11, SRSF5, CRIP1, MYBPC1, NSA2, ETS1, UBE2A, ERAP2, LTF, SNX5, TFDP1,
PSCA, POU4F1, NNT, BMP2, EZR, ACTA1, ACP1, HSP90AA1, RMND1, RPRD1A, TMPRSS11E, SOX17, ATP6V1D, RBBP7, GNAI3, STON1, PEX3, ARG2, ASPH, STAM, ANXA2P2, CPD, MRPL19, CRK, GSTA1

Set: IRGM
Link: https://ncbi.nlm.nih.gov/gene/345611
